Set: BA-46-YF32_0.1uM
Species: Homo sapiens
Database: Harmonizome dataset NIBR DRUG-seq U2OS MoA Box Gene Expression Profiles
Description: Dose=0.1uM, 2,3,4,5-Tetrahydro-7-methoxy-4-methyl-1,4-benzothiazepine, Drugs Acting on Ryanodine Receptor (RyR) Channels;Ryanodine receptor modulator;RyR1/FKBP12 Complex Stabilzer targeting RYR1, RYR2 (Novartis, 24763624)
Link: https://pubchem.ncbi.nlm.nih.gov/compound/24763624
Set type: drug perturbation
Association: gene-drug perturbation associations by differential expression of gene following drug perturbation
Measurement: gene expression by RNA-seq

Increased expression (30):
TIMM8B, RPS18, RPLP2, SPCS1, MYL2, MYL6, RPL18A, LSM7, RPS15, RPS16, NME1, MRPL34, RPS28, ATP5ME, RPS21, EGR4, COX8A, FOXP1, MRPL14, CALR, RPL37A, NDUFA3, KRT17, UBE2C, APRT,
EIF5AL1, S100A9, ELOB, RPL38, SNRPD2

Decreased expression (54):
- DZIP1 (DAZ interacting zinc finger protein 1)
- SRSF10 (serine and arginine rich splicing factor 10)
- TOR3A (torsin family 3 member A)
- ZFP41 (ZFP41 zinc finger protein)
- TBP (TATA-box binding protein)
- COG5 (component of oligomeric golgi complex 5)
- MYO1D (myosin ID)
- ZNF76 (zinc finger protein 76)
- PSEN1 (presenilin 1)
- WDR45 (WD repeat domain 45)
- ELAVL1 (ELAV like RNA binding protein 1)
- PIGV (phosphatidylinositol glycan anchor biosynthesis class V)
- IFT22 (intraflagellar transport 22)
- RBMS2 (RNA binding motif single stranded interacting protein 2)
- OGFRL1 (opioid growth factor receptor like 1)
- CLPTM1L (CLPTM1 like)
- ANKRD13D (ankyrin repeat domain 13D)
- YTHDF1 (YTH N6-methyladenosine RNA binding protein F1)
- SLTM (SAFB like transcription modulator)
- DHRS2 (dehydrogenase/reductase 2)
- DDX56 (DEAD-box helicase 56)
- GADD45A (growth arrest and DNA damage inducible alpha)
- ZWILCH (zwilch kinetochore protein)
- SMAD5 (SMAD family member 5)
- RMND1 (required for meiotic nuclear division 1 homolog)
- MPV17 (mitochondrial inner membrane protein MPV17)
- STAT3 (signal transducer and activator of transcription 3)
- IBA57 (iron-sulfur cluster assembly factor IBA57)
- WIZ (WIZ zinc finger)
- FBXO7 (F-box protein 7)
- RGMB (repulsive guidance molecule BMP co-receptor b)
- CNOT11 (CCR4-NOT transcription complex subunit 11)
- RAB29 (RAB29, member RAS oncogene family)
- LYSMD4 (LysM domain containing 4)
- LPIN1 (lipin 1)
- ATP6V1H (ATPase H+ transporting V1 subunit H)
- FBXO9 (F-box protein 9)
- DHTKD1 (dehydrogenase E1 and transketolase domain containing 1)
- TAF1D (TATA-box binding protein associated factor, RNA polymerase I subunit D)
- GGA3 (golgi associated, gamma adaptin ear containing, ARF binding protein 3)
- BMP4 (bone morphogenetic protein 4)
- KIF1C (kinesin family member 1C)
- ZMIZ1 (zinc finger MIZ-type containing 1)
- ATRX (ATRX chromatin remodeler)
- MPHOSPH6 (M-phase phosphoprotein 6)
- MATR3 (matrin 3)
- PPP2R5B (protein phosphatase 2 regulatory subunit B'beta)
- PNMA1 (PNMA family member 1)
- DGKQ (diacylglycerol kinase theta)
- UBE2S (ubiquitin conjugating enzyme E2 S)
- LRR1 (leucine rich repeat protein 1)
- PRELID1 (PRELI domain containing 1)
- ZSCAN21 (zinc finger and SCAN domain containing 21)
- DVL2 (dishevelled segment polarity protein 2)
